CPC003 HCC515 24H-pravastatin sodium-10.0
Homo sapiens, Enrichr library LINCS L1000 Chem Pert

Set type: genes differentially expressed after treatment with a drug or compound
Resource: https://clue.io/

Up-regulated or higher (72):
- BCR (BCR activator of RhoGEF and GTPase)
- PTPRF (protein tyrosine phosphatase receptor type F)
- LAMA2 (laminin subunit alpha 2)
- WNT7A (Wnt family member 7A)
- CYP51A1 (cytochrome P450 family 51 subfamily A member 1)
- CAPRIN1 (cell cycle associated protein 1)
- FERMT2 (FERM domain containing kindlin 2)
- DMWD (DM1 locus, WD repeat containing)
- IDUA (alpha-L-iduronidase)
- GUCY1B2 (guanylate cyclase 1 soluble subunit beta 2 (pseudogene))
- NALF2 (NALCN channel auxiliary factor 2)
- KLHL26 (kelch like family member 26)
- HS3ST1 (heparan sulfate-glucosamine 3-sulfotransferase 1)
- PRPF18 (pre-mRNA processing factor 18)
- GAPDH (glyceraldehyde-3-phosphate dehydrogenase)
- ANGPT2 (angiopoietin 2)
- ACOX1 (acyl-CoA oxidase 1)
- GALNT3 (polypeptide N-acetylgalactosaminyltransferase 3)
- RREB1 (ras responsive element binding protein 1)
- CALU (calumenin)
- WSB2 (WD repeat and SOCS box containing 2)
- GUCY1B1 (guanylate cyclase 1 soluble subunit beta 1)
- NRG1 (neuregulin 1)
- LGI1 (leucine rich glioma inactivated 1)
- ZSCAN5A (zinc finger and SCAN domain containing 5A)
- DHX38 (DEAH-box helicase 38)
- ASB6 (ankyrin repeat and SOCS box containing 6)
- APOOL (apolipoprotein O like)
- GPR65 (G protein-coupled receptor 65)
- TGFB2 (transforming growth factor beta 2)
- ARFIP1 (ARF interacting protein 1)
- COCH (cochlin)
- ZNF821 (zinc finger protein 821)
- ARIH1 (ariadne RBR E3 ubiquitin protein ligase 1)
- ZNF83 (zinc finger protein 83)
- APOE (apolipoprotein E)
- KAZN (kazrin, periplakin interacting protein)
- TIMP3 (TIMP metallopeptidase inhibitor 3)
- MAPK1IP1L (mitogen-activated protein kinase 1 interacting protein 1 like)
- TOR1AIP1 (torsin 1A interacting protein 1)
- NPEPL1 (aminopeptidase like 1)
- DGCR6L (DiGeorge syndrome critical region gene 6 like)
- NASP (nuclear autoantigenic sperm protein)
- ALDH3A2 (aldehyde dehydrogenase 3 family member A2)
- KCNK15 (potassium two pore domain channel subfamily K member 15)
- ZWILCH (zwilch kinetochore protein)
- EDA2R (ectodysplasin A2 receptor)
- GALR2 (galanin receptor 2)
- DNASE1L2 (deoxyribonuclease 1 like 2)
- ZSWIM1 (zinc finger SWIM-type containing 1)
- NRF1 (nuclear respiratory factor 1)
- ZWINT (ZW10 interacting kinetochore protein)
- CLDN15 (claudin 15)
- C1orf35 (chromosome 1 open reading frame 35)
- ATP5PF (ATP synthase peripheral stalk subunit F6)
- ZKSCAN5 (zinc finger with KRAB and SCAN domains 5)
- SESN1 (sestrin 1)
- ALG8 (ALG8 alpha-1,3-glucosyltransferase)
- MAMLD1 (mastermind like domain containing 1)
- SLC14A2 (solute carrier family 14 member 2)
- REEP4 (receptor accessory protein 4)
- DYRK2 (dual specificity tyrosine phosphorylation regulated kinase 2)
- TEX10 (testis expressed 10)
- MVB12B (multivesicular body subunit 12B)
- ITGA2 (integrin subunit alpha 2)
- TNFRSF25 (TNF receptor superfamily member 25)
- CAP1 (cyclase associated actin cytoskeleton regulatory protein 1)
- ATP2B3 (ATPase plasma membrane Ca2+ transporting 3)
- RPA1 (replication protein A1)
- ACVR1B (activin A receptor type 1B)
- GART (phosphoribosylglycinamide formyltransferase, phosphoribosylglycinamide synthetase, phosphoribosylaminoimidazole synthetase)
- PKLR (pyruvate kinase L/R)

Down-regulated or lower (40):
CASP10, DNAJC9, HSPA1A, CLN5, CAPNS1, ARHGAP33, API5, NOS3, ZNF79, KPNA6, HADH, HSPA13, CCDC85B, DYRK1A, KIF14, ZNHIT3, ARL4C, ZSCAN12, APEH, CENPM, GUK1, STAMBP, SNX6, DSCR4, ZNHIT2,
ADGRB3, ZNF783, AK2, ASMT, CYSLTR2, LDB3, ZNHIT6, ETS2, TBPL1, DPYSL3, OXA1L, NMT1, BID, OPLAH, CDKN1A
